# Translational Control Breast Plasticity GSE149132 1

Organism: Homo sapiens
Source: Enrichr library RNAseq Automatic GEO Signatures Human
Set type: genes differentially expressed between conditions of a GEO RNA-seq study

Up-regulated or higher (250):
ABC7-42404400C24.1, ACACA, ACOT1, ACOT2, ACOT4, ADAT1, ADCY9, AGR2, AGR3, AIFM1, ALAD, ALDH6A1, ANAPC7, ANKRD22, ANXA6, ANXA9, AP1G1, ARHGEF26, ARL3, ATF7IP, ATIC, ATP5F1A, ATP5F1E, ATP5MF, BCL2,
BCL2L1, BCR, BDH1, BLMH, C11orf52, C2CD2L, C5AR2, CA12, CADPS2, CAP2, CCT6A, CDC27, CELSR2, CH507-9B2.3, CHAF1B, CHCHD1, CHDH, CHSY1, CKMT1A, CKMT1B, CLPSL1, CNDP2, CNOT11, COA7, CORO1B,
COX7B, CPAMD8, CPSF2, CPT2, CRYBG1, CS, CTPS2, CUL2, DBF4, DBI, DCPH1, DDX5, DDX52, DHX29, DLAT, DLD, DMD, EFHD1, EHD4, ELL3, EMP2, EPN3, EPS15L1, ESR1, ETNK2,
EXOC2, FASTKD5, FDFT1, FKBP4, FRS2, G6PD, GFM1, GNG11, GPX4, GRIK4, GSR, GSTM3, GSTM4, HCCS, HFE, HMGN3, HNRNPR, ICAM3, IDE, IDI1, IFT25, ITPK1, IVD, KCNH1, KIFBP,
KLHL13, LCMT2, LIMK2, LTBP1, LURAP1L, MAP6D1, MCCC1, MCEE, MLX, MPP2, MPP7, MRM2, MRPL16, MRPL19, MRPL22, MRPL3, MRPL44, MRPL47, MRPL49, MRPL58, MRPS16, MRPS17, MT-ATP6, MT-ATP8, MT-CO1,
MT-CO3, MT-CYB, MT-ND1, MT-ND2, MT-ND3, MT-ND4L, MTARC1, MTATP6P1, MTCL2, MTCO1P12, MTND1P23, NAAA, NCAM2, NDUFB10, NDUFB4, NDUFB8, NDUFS1, NDUFS5, NECAB3, NHERF1, NOLC1, NOP2, NQO1, NSD1, OLFML3,
OLR1, PBX1, PDCD4, PDE12, PDHB, PDS5B, PEBP1, PGD, PGR, PHACTR1, PHETA2, PIK3R4, PITX1, POLE3, POLR2K, PPA2, PPP1R3D, PRAME, PRDX3, PRMT6, PRORP, PSEN2, PSMD12, PSMD7, PSMG3,
PTGES, PXMP4, RAB18, RANBP3L, RANBP6, RAP2C, RAPGEFL1, RASL11B, RBM12, RBM24, RBMXL1, RDH11, RIOX1, RP11-512M8.5, RP11-651P23.4, RRP36, RRS1, RTN4RL1, S1PR5, SAR1B, SCARA3, SENP3, SEPTIN9, SFXN2, SHOC2,
SIPA1, SLC24A3, SLC25A17, SLC37A1, SLC9A2, SNRPF, SPAG16, SPRTN, SRPK1, SRSF10, STARD7, SUMO3, SUOX, SUSD3, TGFB3, TGFBRAP1, THBS1, TIMCC, TIPIN, TJP3, TMA7, TMEM167A, TMEM229B, TMEM52B, TMT1A,
TOB1, TPRN, TRAPPC9, TRIL, TRMT10C, TSPAN13, TTC39A, TXLNA, TYMS, TYW2, UHRF1, UNG, UQCRFS1, USP13, UTP15, VAV3, VCAN, VEPH1, WWC3, XRCC5, XTBD1, ZBTB40, ZMPSTE24, ZNF689, ZNF750

Down-regulated or lower (250):
ABLIM3, ACTL8, ADM, ADRA1B, ALDH1L2, ALDOA, ALS2CL, AMPD3, ANGPTL4, ANKZF1, ANXA1, APLN, APP, ARFGEF3, ARHGAP44, ARID5A, ASNS, ATOH8, BBC3, BEST1, BGN, BHLHE40, BNIP3, BNIP3L, BTG2,
CACNA1B, CALB2, CAPN5, CAPN8, CARS1, CCDC82, CCNG2, CCNY, CDKN1A, CEBPD, CEBPG, CLGN, CMB9-22P13.1, COPZ2, COXFA4L3, CP, CRHR1, CRKL, CYP26A1, DAPK2, DDIT3, DDIT4, DDR2, DHRS3, DNAJC12,
DOCK5, DQX1, DSP, EDN2, EFNB1, EGLN1, ENO2, EPHA3, ERO1A, ETS2, FAM110C, FAM131B, FAM13A, FAM219A, FAM43A, FGD5, FLCN, FOXO1, FRY, FTH1, FYN, GABRA2, GAD1, GADD45A, GALNT18,
GAPDH, GARRE1, GATA1, GBE1, GDF15, GOLGA6L7, GPAT3, GPR157, GPRC5A, GTF2IP13, H1-2, HCG4P3, HEY1, HILPDA, HK2, HPCAL4, ID2, IGFBP3, IL10RA, IL6R, INHBE, INSIG2, ISG20, ITGA7, JUNB,
KCNJ5-AS1, KCTD11, KDM3A, KEL, KIAA0513, KLF4, KLF6, KRT15, KRT80, KSR1, LAMP3, LDHA, LGALS3, LIMCH1, LMTK1, LONRF1, LOX, LPCAT2, LPIN3, LYN, LZTFL1, MAP3K8, MAP7D2, MCAM, MEX3B,
MEX3C, MKNK2, MMP13, MOV10L1, MRC2, MTSS1, MXI1, MYO1B, MYO7B, N4BP3, NDNF, NDRG1, NFIL3, NIBAN1, NOS3, NOX5, NPR3, P4HA1, PAM, PCOLCE2, PDE2A, PDE5A, PDE8A, PDK1, PDLIM1,
PFKFB4, PFKP, PGF, PGK1, PGM2L1, PHF21A, PIGZ, PIK3CD, PITPNM2, PLOD2, PMAIP1, PNCK, PNMA2, PNRC1, POFUT4, PPP4R1L, PRNP, PRSS23, PTAFR, PTGS1, PTPRD, PYGL, QSOX1, RAB6B, RAP2B,
RNF19A, ROBO3, RP11-1137G4.4, RP11-61L23.2, RYR2, S100A6, S100P, SAT1, SCN5A, SCNN1B, SCNN1G, SDC2, SDCBP, SEMA4B, SEMA5B, SERPINE1, SERPINE2, SH3KBP1, SH3RF3, SIPA1L2, SLC16A2, SLC25A37, SLC29A4, SLC2A1, SLC9A3,
SLITRK6, SMAD3, SMTN, SNAPC1, SORL1, SPAG4, SPRR1A, SPRY1, ST3GAL1, ST6GAL1, ST8SIA6, STEAP4, STRA6, TCAF2, TGFA, TGFBI, TGIF1, TGM2, TMEM123, TMEM145, TMEM65, TMEM74B, TMTC2, TNFRSF11A, TNFRSF21,
TNFSF15, TNIP1, TP53I11, TPCN1, TRAK1, TRIM29, TUBE1, UBASH3B, ULBP1, UPP1, VEGFA, VLDLR, WASH5P, WSB1, YEATS2, YPEL2, ZBTB10, ZBTB21, ZBTB5, ZMAT1, ZNF395, ZNF616, ZNF704, ZNF841, ZP3RP

Study: GSE149132
